Organism: Homo sapiens
Source: Enrichr library LINCS L1000 Chem Pert
Set type: genes differentially expressed after treatment with a drug or compound
Resource: https://clue.io/

Up-regulated or higher (52):
USP6NL, CDK10, CAPRIN1, CD55, PSEN1, SOX4, NBR1, MAP2K2, ARID3B, NPAS1, PMEPA1, CEP57, IRS4, LOC644450, LAX1, GNG5, ADRB3, BMP3, NR0B2, FGA, MCTP1, ECEL1, NR0B1, KDM6A, MTMR7,
ATP6V0A1, CACYBP, INVS, DCUN1D4, IFNA2, CEP85, NPRL3, ISL1, AP2S1, MT1G, CD53, ATOSB, ANGPT2, ARHGAP35, ITFG2, CYP1A2, BCR, CLCNKB, NCR3, SHTN1, ALDH7A1, MEIS3P1, EHD2, FBXW10B, PBX1,
BABAM2, NPM1

Down-regulated or lower (59):
AARS1, ALDH1A3, ARHGAP33, ARHGEF2, ARL4C, ATF5, ATP12A, ATXN2L, BCL7A, BET1, BGN, BLMH, BZW1, CAPG, CCDC85B, CCL18, CD63, CD8B, CHST3, CLN8, CNIH1, CST6, CSTA, CYP4A11, DR1,
ELOVL6, EN1, FDFT1, FZD7, GNAQ, GP2, GZMH, HADH, IGFBP3, IL21R, KEAP1, KIF14, MAN2B1, NOP14-AS1, NOSIP, NPEPL1, NRIP1, PKLR, PRAF2, RAC2, RALGDS, RB1, REEP4, RFC2, RPA1,
RREB1, SATB1, SLC19A4P, SLC35F2, SOX11, ST3GAL5, SUB1, TOP2A, TXNRD1

Gene list: CPC005 A549 24H-dihydroergocristine mesylate-10.0
